# THBD

Organism: Homo sapiens
Source: Harmonizome dataset LINCS L1000 CMAP CRISPR Knockout Consensus Signatures
Set type: gene perturbation
Association: gene-gene associations by differential expression of gene A following perturbation of gene B
Measurement: gene expression by L1000 assay

thrombomodulin. The protein encoded by this intronless gene is an endothelial-specific type I membrane receptor that binds thrombin. This binding results in the activation of protein C, which degrades clotting factors Va and VIIIa and reduces the amount of thrombin generated. Mutations in this gene are a cause of thromboembolic disease, also known as inherited thrombophilia. [provided by RefSeq, Jul 2008] (NCBI Entrez Gene Database, 7056)

Increased expression (249):
ADIRF, MAP7, SNCA, SLC44A4, SPON1, NNMT, TXNDC9, NBL1, SPINT2, NPY, FASN, GPX1, FST, SELENBP1, SERPINB6, PRKAR2B, LYZ, GMPR, IFITM1, BAMBI, LCN2, SERPINF1, CCNB2, SLC6A8, MLPH,
AKR7A2, IDO1, NVL, GPD1L, LEFTY1, CSTA, CASP1, CXCL14, CD320, HTRA1, ODC1, PSMB9, SIRT3, LSM2, HMGB3, RNF167, CRYM, P3H2, JCHAIN, BASP1, TARP, TFF1, CXCL9, SNX6, CTBP2,
SERPINE2, CST3, ID1, GZMK, RARRES1, NARF, MARCKSL1, QDPR, CHKB, DCXR, ADAMTS1, ICA1, ACP3, NKG7, MYCL, NQO1, CDC20, CETN2, SLC15A2, CD9, BIRC5, CEP15, TTC39A, CDH1, LDOC1,
DCTPP1, IL7R, NDRG1, FAM171A1, TFPI2, AGR2, TSPAN1, MMP9, CACNA2D2, CCDC85B, ASH2L, TFF3, SMYD3, AKR7A3, BIK, GMDS, COPS7A, NRGN, SST, TMEM164, ERP29, DHCR24, PSME1, PPP2R3C, ACAT2,
SCG5, CST7, UGDH, LXN, IFITM2, COG7, SIRT5, RPA2, SMARCD2, IFITM3, UROD, CPA3, POLE2, LTB, FBLN1, PAK1IP1, MLF1, LYL1, SNRNP25, TPSAB1, MS4A1, AEBP1, UROS, CILP, TOX3,
NSDHL, AGPAT1, TAF10, VAMP8, CCN5, MRPS10, PYCARD, CXCL12, PITPNC1, MRPL58, HOXB13, CDC42, ACSM3, BACE2, SFRP4, MUC2, DNAJC12, KAZN, CNPY3, LGALS13, ACP5, KRT20, BCL11A, COMP, ID4,
SLC25A14, COL6A3, FAAH, DEGS1, TPM2, DMTN, OSBPL10, MTARC1, NRIP3, SSX2IP, REG1B, LGR5, SEL1L3, CD8A, PKIG, PPP3CB, KRT18, PPP1R1A, OLFM4, UNC13B, S100A8, CSRP1, STYXL1, AXL, PTGDS,
TENT5C, PRUNE2, IGFBP6, AHSP, ZNF329, RAP1GAP2, TOB1, ECI2, STUB1, TTC19, IRX5, PFKM, PRPF4, ITGAE, DGKZ, MAP3K5, SRC, DCAF11, RPP40, TUBA1A, UTP14A, ATP6V0D1, ARPC4, FKBP9, VWA5A,
KIAA0930, PADI2, PF4, ADGRG6, S100A13, IGLL1, ABHD10, FRZB, NSL1, TRMT5, TTC38, S100A6, PTPRCAP, KLRK1, PHGDH, LGALS3, PTK2, SPINK4, SPDEF, LAT2, FTO, PRF1, MT1M, RFC5, GCAT,
NEFH, BANF1, IGFBP2, ACOT9, ADSL, PPP1R3C, PLAAT4, AKR1B1, CHMP6, GJA1, ZNF544, GPRC5C, KLK3, CD38, CREBL2, APOBEC3G, RPA3, RNASEH2A, RCAN1, SIVA1, TYROBP, DDN, TSPYL1, IFI35

Decreased expression (249):
MAGEA3, POSTN, GNAS, MAGEA12, IGF2BP3, COL15A1, HSPA1A, OXTR, ZNF281, ITGA6, HACD3, DMD, FNDC3B, CD55, FRS2, RDX, DOCK9, ANO1, REV3L, MTUS1, IQGAP2, EMP1, EXOC5, SCD5, RBMS1,
ZBTB35, MAN2A1, MAGEA4, GATM, HPGD, MPPED2, CADM1, NCOA3, ADAM10, FDX1, PDGFC, SOX11, GGH, NRN1, SERPINA5, PMAIP1, NNT, EGR2, KLF9, CLDND1, SSX1, GSTA1, SCARB2, TIMM9, ELP1,
FGF9, DAPK1, GOLM1, HSD17B2, ATAD2, HNMT, EMC2, ANKRD10, BCAT1, LMAN1, DKK1, CAPN6, CHD9, TM4SF4, GABRE, GPR87, MOB4, TMEM176B, SETD5, AUH, ZNF750, GOLGA8A, KTN1, PDZD2, PNN,
F13A1, LY6D, MAGEA1, MPZL2, DHRS2, EIF6, TPTE, FABP4, PCDH17, FZD6, PCSK5, NID1, NIPBL, MBNL2, SLC39A14, PTBP3, TYMS, GPATCH8, MERTK, FGG, FNBP1, SOS1, EPB41L3, USP6NL, PTCH1,
SENP6, OSMR, CAPN7, ME2, GNA13, GASK1B, TXN, DYNLL1, USP34, ADM, HSPA4L, FOXN3, CCL14, HOMER1, GBA1LP, KRT23, LRRFIP1, SCAMP1, EGR1, GABRP, CSRP2, ELF1, ZMYND11, ERGIC2, LRP12,
CCNA2, GAB2, NEAT1, FYN, ABHD3, FBXL12, SDC4, ARHGEF12, PANK3, CHPT1, EGFL6, ATP6V1C1, DSC2, CTSV, ELL2, CAV2, TNFRSF10B, RBPMS, DPP8, ZNF654, KLF4, GABPB1, CLIP1, ARL14, SEC62,
MBD2, DDX3Y, ANKRD12, DIO2, INSR, USP9Y, SDC2, APOLD1, VGLL3, SPINK1, KLF6, ITSN2, SOBP, YAF2, DCPH1, PTPRZ1, DUSP5, FOXD1, GNAI1, CD163, PLOD2, EGFR, PDE8A, SERPINB4, SYNM,
BEX1, CLPX, PTER, FZD10, RC3H2, RUNX3, B4GALT6, TASOR2, SF3B1, TNS3, KCTD9, ASAP1, FXYD5, CHST11, TMEFF1, CMAHP, CPM, IER5, ABCG1, MARCHF7, SLC16A1, SRSF1, RTN2, CES1, LIG4,
MSX1, PLCE1, TFAP2C, EDN3, ARFGEF2, ALB, DST, FAM169A, NFATC3, MGLL, KIF14, SNAPC1, SERPINB3, LEF1, ADGRL2, NT5E, CP, CREBZF, ADAMTSL3, RHOBTB3, CLIC5, RNF13, RORA, PSMD10, EIF4G1,
SPTAN1, PHLPP1, RPS6KA3, CYP2E1, MDM2, SEC24A, CHEK1, TANK, PHLDA1, PRAME, CHI3L2, SLC6A14, MPDZ, MECOM, ATF3, MARK4, ENTPD1, NFE2L2, EIF3E, ORM1, SPTBN1, PLEKHA1, KDM5D, PNISR

Link: https://ncbi.nlm.nih.gov/gene/7056
